Set: Almonertinib (mesylate)_MIA PaCa-2
Species: Homo sapiens
Database: Harmonizome dataset Tahoe Therapeutics Tahoe 100M Perturbation Atlas
Description: Almonertinib (mesylate) perturbation in MIA PaCa-2 cell line (Tahoe Therapeutics)
Set type: drug perturbation
Association: gene-drug perturbation associations by differential expression of gene following drug perturbation
Measurement: gene expression by RNA-seq

Increased expression (100):
MT2A, PTMA, RPS8, RAI1, TXNRD1, RPL23, GPRC5A, RPS19, RPL26, EEF1A1, HNRNPA2B1, YEATS2, RPS29, RPL5, RPL37A, GBE1, CENPF, ANKRD11, RPL13A, RPS27, SLC38A2, RPS6, HMGA1, RPS3, MKI67,
RPL35, EEF1G, RPL12, RPL35A, DNAJC5, RPL17-C18orf32, RPS13, TNFRSF6B, CALR, RPL18, RPL37, RPLP2, KCNMA1, RPS23, RPL3, ANXA1, SRGN, MSN, UAP1, DLG1, RPL19, RPL34, ASAP2, UPP1, SERPINE1,
MACF1, RPL9, TPT1, BRD4, RPL36, DPYSL2, ANLN, HNRNPA1, CSDE1, HSP90B1, S100A9, FOSL1, CNOT1, SET, DIAPH3, SLCO4A1, RPL31, ACTG1, RPS11, NAV2, PFN1, RPL32, HSP90AB1, RBCK1, ZNF146,
ASAP1, RPS12, RPL38, GCNT2, PABPC1, AK2, RPL6, RPL8, PYGL, TRA2B, AMBRA1, HDGF, ITPR3, NUCKS1, ZNF121, VASP, CDK19, TMSB10, SYNCRIP, APLP2, RPL27, PYGB, POTEF, ANKRD36, RPS15

Decreased expression (100):
- VIM (vimentin)
- CD44 (CD44 molecule (IN blood group))
- GAPDH (glyceraldehyde-3-phosphate dehydrogenase)
- TP63 (tumor protein p63)
- NFAT5 (nuclear factor of activated T cells 5)
- ERRFI1 (ERBB receptor feedback inhibitor 1)
- SEMA3A (semaphorin 3A)
- AHNAK (AHNAK nucleoprotein)
- JUN (Jun proto-oncogene, AP-1 transcription factor subunit)
- PSD3 (pleckstrin and Sec7 domain containing 3)
- IMMP2L (inner mitochondrial membrane peptidase subunit 2)
- LOC112694756 (uncharaterized LOC112694756)
- PARP14 (poly(ADP-ribose) polymerase family member 14)
- SCD (stearoyl-CoA desaturase)
- FBXO11 (F-box protein 11)
- FTH1 (ferritin heavy chain 1)
- RASSF8 (Ras association domain family member 8)
- ARHGAP5 (Rho GTPase activating protein 5)
- SMURF2 (SMAD specific E3 ubiquitin protein ligase 2)
- BZW1 (basic leucine zipper and W2 domains 1)
- TXNIP (thioredoxin interacting protein)
- STAT1 (signal transducer and activator of transcription 1)
- EREG (epiregulin)
- EIF2AK2 (eukaryotic translation initiation factor 2 alpha kinase 2)
- SP100 (SP100 nuclear body protein)
- CADM2 (cell adhesion molecule 2)
- ITGB1 (integrin subunit beta 1)
- EEF2 (eukaryotic translation elongation factor 2)
- SEMA3C (semaphorin 3C)
- MYOF (myoferlin)
- ZDHHC14 (zDHHC palmitoyltransferase 14)
- DST (dystonin)
- CANX (calnexin)
- RIGI (RNA sensor RIG-I)
- UBC (ubiquitin C)
- NT5E (5'-nucleotidase ecto)
- BIRC3 (baculoviral IAP repeat containing 3)
- MATR3 (matrin 3)
- DDX60L (DExD/H-box 60 like)
- YWHAZ (tyrosine 3-monooxygenase/tryptophan 5-monooxygenase activation protein zeta)
- BRWD1 (bromodomain and WD repeat domain containing 1)
- IFIT3 (interferon induced protein with tetratricopeptide repeats 3)
- ANXA2 (annexin A2)
- FMNL2 (formin like 2)
- VDAC1 (voltage dependent anion channel 1)
- GNAS (GNAS complex locus)
- DPYD (dihydropyrimidine dehydrogenase)
- SLC25A36 (solute carrier family 25 member 36)
- CAPRIN2 (caprin family member 2)
- RUNX1 (RUNX family transcription factor 1)
- XPO1 (exportin 1)
- VMP1 (vacuole membrane protein 1)
- SMCHD1 (structural maintenance of chromosomes flexible hinge domain containing 1)
- ZBTB38 (zinc finger and BTB domain containing 38)
- CDK6 (cyclin dependent kinase 6)
- APP (amyloid beta precursor protein)
- PAFAH1B1 (platelet activating factor acetylhydrolase 1b regulatory subunit 1)
- ZSWIM6 (zinc finger SWIM-type containing 6)
- WARS1 (tryptophanyl-tRNA synthetase 1)
- IL1RAPL1 (interleukin 1 receptor accessory protein like 1)
- PLIN2 (perilipin 2)
- GLG1 (golgi glycoprotein 1)
- NFE2L2 (NFE2 like bZIP transcription factor 2)
- HSP90AA1 (heat shock protein 90 alpha family class A member 1)
- IFIH1 (interferon induced with helicase C domain 1)
- MINDY2 (MINDY lysine 48 deubiquitinase 2)
- GNGT1 (G protein subunit gamma transducin 1)
- EPHA4 (EPH receptor A4)
- CLIP2 (CAP-Gly domain containing linker protein 2)
- ARIH1 (ariadne RBR E3 ubiquitin protein ligase 1)
- VCL (vinculin)
- TGM2 (transglutaminase 2)
- AHNAK2 (AHNAK nucleoprotein 2)
- BICD1 (BICD cargo adaptor 1)
- ANKIB1 (ankyrin repeat and IBR domain containing 1)
- EMP1 (epithelial membrane protein 1)
- H1-0 (H1.0 linker histone)
- PLSCR1 (phospholipid scramblase 1)
- ADGRG6 (adhesion G protein-coupled receptor G6)
- TRPM7 (transient receptor potential cation channel subfamily M member 7)
- SENP5 (SUMO specific peptidase 5)
- SMYD3 (SET and MYND domain containing 3)
- SYNE2 (spectrin repeat containing nuclear envelope protein 2)
- PLK2 (polo like kinase 2)
- PJA2 (praja ring finger ubiquitin ligase 2)
- NPAS2 (neuronal PAS domain protein 2)
- CFLAR (CASP8 and FADD like apoptosis regulator)
- NCEH1 (neutral cholesterol ester hydrolase 1)
- ZC3H11A (zinc finger CCCH-type containing 11A)
- EIF4G3 (eukaryotic translation initiation factor 4 gamma 3)
- MLLT10 (MLLT10 histone lysine methyltransferase DOT1L cofactor)
- USP9X (ubiquitin specific peptidase 9 X-linked)
- SERPINB9 (serpin family B member 9)
- RAB27B (RAB27B, member RAS oncogene family)
- TOP1 (DNA topoisomerase I)
- DNAH14 (dynein axonemal heavy chain 14)
- INTS6 (integrator complex subunit 6)
- ACAP2 (ArfGAP with coiled-coil, ankyrin repeat and PH domains 2)
- KLHL24 (kelch like family member 24)
- HLA-B (major histocompatibility complex, class I, B)
